Organism: Homo sapiens
Source: Harmonizome dataset CMAP Signatures of Differentially Expressed Genes for Small Molecules
Set type: small molecule perturbation
Association: gene-small molecule associations by differential expression of gene following small molecule perturbation
Measurement: gene expression by microarray

Increased expression (96):
ACACB AFF3 AFF4 AIPL1 AKAP1 ALG12 AMACR AMH ARNT2 BMP7 BPI BRF1 C3orf18 CACNA2D1 CACNA2D2 CCL22 CCN3 CDK18 CEACAM6 CEBPD CNIH3 CNMD CTIF CTSZ DLG4
DRD5 EIF1AY ELOVL5 EMID1 ESR2 ETV1 FAS FBN1 FGF1 FGFR1 FOXC1 FOXO1 FUT6 GAREM1 GNB1L GPM6B GRM6 GSK3A HEXIM1 ICAM1 IGHMBP2 IL24 INO80B LIME1 MADCAM1
MAK MAP4K1 MICA MT1G MTHFSD MVP MX1 MXD4 MYL11 MYL4 MYO6 NAA80 NCR2 NDST1 NR4A3 OR3A3 OVGP1 PCDH12 PDE4C REPS2 RNF39 ROM1 RPH3A RPL7 RUNX1
SAG SERPINE1 SH2D2A SLC11A1 SLC35F5 SNAP25 SPSB1 STRA6 SYN3 TAT TBC1D9 THBS1 TNFRSF11B TRPC1 UBE2I USP29 ZBTB7A ZER1 ZNF335 ZNF639 ZNF668

Decreased expression (100):
- ACP3 (acid phosphatase 3)
- ANKRD55 (ankyrin repeat domain 55)
- ANTKMT (adenine nucleotide translocase lysine methyltransferase)
- AOAH (acyloxyacyl hydrolase)
- AP4M1 (adaptor related protein complex 4 subunit mu 1)
- ARFGAP1 (ARF GTPase activating protein 1)
- ARMC6 (armadillo repeat containing 6)
- ARMC7 (armadillo repeat containing 7)
- ATP1B1 (ATPase Na+/K+ transporting subunit beta 1)
- BBS7 (Bardet-Biedl syndrome 7)
- BCORL1 (BCL6 corepressor like 1)
- BEST1 (bestrophin 1)
- BPHL (biphenyl hydrolase like)
- CHPF (chondroitin polymerizing factor)
- CHRNA10 (cholinergic receptor nicotinic alpha 10 subunit)
- CHST10 (carbohydrate sulfotransferase 10)
- CHST12 (carbohydrate sulfotransferase 12)
- CORO7 (coronin 7)
- CRIP1 (cysteine rich protein 1)
- DNAJC28 (DnaJ heat shock protein family (Hsp40) member C28)
- DRC9 (dynein regulatory complex subunit 9)
- ERCC2 (ERCC excision repair 2, TFIIH core complex helicase subunit)
- ERCC6L (ERCC excision repair 6 like DNA helicase)
- ERI3 (ERI1 exoribonuclease family member 3)
- FAM114A1 (family with sequence similarity 114 member A1)
- FGGY (FGGY carbohydrate kinase domain containing)
- FOXO4 (forkhead box O4)
- FPGS (folylpolyglutamate synthase)
- GABRB2 (gamma-aminobutyric acid type A receptor subunit beta2)
- GPR3 (G protein-coupled receptor 3)
- GPRASP1 (G protein-coupled receptor associated sorting protein 1)
- HERC3 (HECT and RLD domain containing E3 ubiquitin protein ligase 3)
- HMGA2 (high mobility group AT-hook 2)
- IFRD2 (interferon related developmental regulator 2)
- INF2 (inverted formin 2)
- IPO8 (importin 8)
- KBTBD4 (kelch repeat and BTB domain containing 4)
- KCNMB1 (potassium calcium-activated channel subfamily M regulatory beta subunit 1)
- KIAA0319L (KIAA0319 like)
- KIF20A (kinesin family member 20A)
- KLF3 (KLF transcription factor 3)
- KPTN (kaptin, actin binding protein)
- LAIR2 (leukocyte associated immunoglobulin like receptor 2)
- LHFPL6 (LHFPL tetraspan subfamily member 6)
- LOC729164
- LRP3 (LDL receptor related protein 3)
- LY6E (lymphocyte antigen 6 family member E)
- MACF1 (microtubule actin crosslinking factor 1)
- MAP3K1 (mitogen-activated protein kinase kinase kinase 1)
- MAP3K14 (mitogen-activated protein kinase kinase kinase 14)
- MPI (mannose phosphate isomerase)
- MTERF4 (mitochondrial transcription termination factor 4)
- MXD3 (MAX dimerization protein 3)
- NEIL3 (nei like DNA glycosylase 3)
- NUDT1 (nudix hydrolase 1)
- OR7E156P (olfactory receptor family 7 subfamily E member 156 pseudogene)
- OTUD3 (OTU deubiquitinase 3)
- PAK1 (p21 (RAC1) activated kinase 1)
- PDZD7 (PDZ domain containing 7)
- PERP (p53 apoptosis effector related to PMP22)
- PLEKHO1 (pleckstrin homology domain containing O1)
- POMZP3 (POM121 and ZP3 fusion)
- QTRT1 (queuine tRNA-ribosyltransferase catalytic subunit 1)
- RAB11B (RAB11B, member RAS oncogene family)
- RAB3IL1 (RAB3A interacting protein like 1)
- RNF25 (ring finger protein 25)
- RPP25 (ribonuclease P/MRP subunit p25)
- RRP1 (ribosomal RNA processing 1)
- SARS2 (seryl-tRNA synthetase 2, mitochondrial)
- SCRIB (scribble planar cell polarity protein)
- SETD1A (SET domain containing 1A, histone lysine methyltransferase)
- SH3TC1 (SH3 domain and tetratricopeptide repeats 1)
- SLC10A3 (solute carrier family 10 member 3)
- SLC17A9 (solute carrier family 17 member 9)
- SLC3A1 (solute carrier family 3 member 1)
- SLC7A2 (solute carrier family 7 member 2)
- SLC9A8 (solute carrier family 9 member A8)
- SLPI (secretory leukocyte peptidase inhibitor)
- SPATA1 (spermatogenesis associated 1)
- SPTLC3 (serine palmitoyltransferase long chain base subunit 3)
- ST7L (suppression of tumorigenicity 7 like)
- STAP1 (signal transducing adaptor family member 1)
- TAF13 (TATA-box binding protein associated factor 13)
- TBXAS1 (thromboxane A synthase 1)
- TCTN1 (tectonic family member 1)
- THAP10 (THAP domain containing 10)
- TIMM50 (translocase of inner mitochondrial membrane 50)
- TKFC (triokinase and FMN cyclase)
- TMC5 (transmembrane channel like 5)
- TNNT1 (troponin T1, slow skeletal type)
- TRMU (tRNA mitochondrial 2-thiouridylase)
- TSPOAP1 (TSPO associated protein 1)
- ULBP2 (UL16 binding protein 2)
- URM1 (ubiquitin related modifier 1)
- ZC4H2 (zinc finger C4H2-type containing)
- ZNF134 (zinc finger protein 134)
- ZNF345 (zinc finger protein 345)
- ZNF428 (zinc finger protein 428)
- ZNF696 (zinc finger protein 696)
- ZNF701 (zinc finger protein 701)

Gene set: fluspirilene-3086
